CACNA1S
Homo sapiens, Harmonizome dataset LINCS L1000 CMAP CRISPR Knockout Consensus Signatures

calcium channel, voltage-dependent, L type, alpha 1S subunit. This gene encodes one of the five subunits of the slowly inactivating L-type voltage-dependent calcium channel in skeletal muscle cells. Mutations in this gene have been associated with hypokalemic periodic paralysis, thyrotoxic periodic paralysis and malignant hyperthermia susceptibility. [provided by RefSeq, Jul 2008] (NCBI Entrez Gene Database, 779)

Link: https://ncbi.nlm.nih.gov/gene/779
Set type: gene perturbation
Association: gene-gene associations by differential expression of gene A following perturbation of gene B
Measurement: gene expression by L1000 assay

Increased expression (250):
MMP1, CXCL14, MGLL, AKR1C2, SLIT2, AKR1C1, LY6E, LPCAT1, LAMB1, CD320, PCOLCE, S100A4, HSPA1A, SERPINF1, DYNLL1, TIMM17B, PLAAT3, AMOTL2, RTN2, SPON2, LIMCH1, FZD2, HMOX1, FBN2, SLC20A1,
CDKN2A, PLXNB2, SLC75A1, DPYSL2, PLXNA1, PPP1R14B, ADGRF5, UCP2, PROCR, HOXC6, MICAL1, HSPB1, MX1, NXN, TMEM176B, ASS1, GAREM1, HSPB8, TCTA, FBLN2, TNNT1, TWIST1, RABEP2, TIMP3, ANPEP,
NOTCH2NLA, APOD, NDUFV1, SRRT, ADIRF, MFAP5, SNRNP70, PDGFRA, TFPI2, TXLNA, STK10, CTSL, NEAT1, G0S2, PRKD2, EML3, SLC4A2, LAMA2, SLC2A6, AHNAK, LAMA5, KAZN, ARHGEF10, CSK, TPBG,
GOLGA8H, NOTCH1, ACTN4, COX8A, ACSL1, QPRT, MOK, CDH11, S100A11, LOXL1, CRABP2, DKFZP586I1420, PFKM, COL6A2, NID1, KLC1, SASH1, TSPAN12, ACADVL, AKR1B1, GNA11, ADCY9, TPD52L2, MPDZ, AEBP1,
FAM50A, SPRY2, MFAP2, WDR13, IGFBP6, BHMT2, IRAK1, FASN, TJP2, BASP1, GOLGA8A, SPATA20, STK25, REC8, CTBP2, DST, RGS16, OSR2, CBS, AQP3, CCL19, ENPP2, SCGB2A2, NCOR2, SEPTIN10,
DUSP5, SMAD7, GAS6, CCNA2, VARS1, COLEC12, TGFBI, PLCB3, CTBP1, DDX39A, AKT1, JMJD6, DDX3X, XAF1, KLF4, KANK2, ADAMTS1, SPRY4, NAPA, CDR2L, REX1BD, MXD4, TACC2, SETBP1, EPB41L3,
MTA1, DUSP7, NAA40, SERPING1, SCGB2A1, INPPL1, ABCB6, ADCY7, FUT1, UBXN1, PDZD2, UBE2S, NFATC3, KEAP1, ENPEP, ARID1A, ADAMTS5, STIP1, KIAA0930, LUC7L3, GATA2, CARD10, MYC, NBEAL2, XIC,
EMP3, PDGFRB, MAD1L1, AHNAK2, TCN1, USP32P2, KRT7, LAMB2, WASL, RBM10, TSC22D2, FAM193A, VPS51, ARHGAP29, SPG7, IMPDH1, AKR1C3, ZGPAT, ELAC2, PAPSS2, MAEA, DDAH1, ZBTB7A, SPRED2, FKBP2,
ISLR, CLIP2, MAPKAPK2, KLF6, RAB1B, DCN, ZBTB20, ISYNA1, HOXC10, NDUFS8, CPT1A, RND3, FLNC, LHFPL6, CCN2, UBA1, FIS1, TRIM8, DNMT1, MIR22HG, CLEC3B, MMP3, COL7A1, TENM3, DEGS1,
TIMP1, TUBB2B, SCAF4, ATP5F1D, COL16A1, HIP1R, CTSK, DNM1, GSE1, CCND3, HSPA4L, SLC3A1, KIAA0232, HMG20B, DYNC2H1, KCTD12, PTCH1, CDK5RAP3, EVA1B, RAPSN, BAD, MVP, TSC2, TNFRSF10B, CD81

Decreased expression (249):
FABP7, LTF, CSGALNACT1, AK4, NRN1, PDE4B, TREM1, CHI3L2, CD52, S100A7, NTRK2, DNAJA3, SELL, PADI2, NIBAN1, CTSS, GGH, CHI3L1, CCK, IKBKE, MYO1C, ARPC5, CAMK2N1, SLC35A3, KRCC1,
ALDH5A1, GSTO1, MICAL2, GCA, TMEM106B, SET, NUP37, ITGAE, PDE8B, CD59, MPO, EVI2A, TMEM158, KIF5C, SPTSSA, ADD3, BCL2A1, BCL11B, DAZAP2, NRGN, PRKCH, TSC22D1, FZD6, ERAP2, CD48,
GALNT12, SAT1, FOXG1, SNAP25, CD2, PLPBP, CPA3, CHIT1, ANXA1, NDFIP1, VSNL1, RGS10, PDP1, GTPBP8, UGP2, GIMAP5, EREG, PPP2R3C, TSPAN31, ASH2L, STEAP1, RPA2, DEPTOR, LMO3, LY75,
DIRAS3, ARID4A, GLIPR1, NDUFB5, MAGT1, CDC42, SLC16A1, ATP5F1C, MAT2B, ARHGAP15, CMPK1, TCEAL1, BCL11A, LTBP1, LY96, ADGRE1, CHPT1, RPRD1A, MAD2L1, TMEM14B, ADPRM, SIRT3, LXN, DRG1, OSTM1,
CDH3, ATG5, MSMO1, SNRPB2, PCP4, MAL, EAPP, EPHA4, TNFAIP3, LPAR6, PPBP, RNASE6, RAD23B, SV2A, CNIH1, SLC5A6, AHSG, CSRP3, EPAS1, ZNF189, ZFAND1, TG, CADM1, KRT15, ATRAID,
GFAP, POLE3, PLP1, APOC2, COMMD8, CLDN8, RUBCNL, PI3, IL2RG, GEMIN2, COX7A2L, PHLDA1, COMMD10, SKIC8, GNG4, RPA3, FYB1, SOX9, NCOA4, SKP1, PCNA, ZFP36L2, DYNLT3, MS4A1, PPP3CB,
ITPR1, CETN2, CLEC2B, EIF5A, CCT4, CEMIP, POLB, ZNF430, ERP44, MRPS33, SH3BGR, PSME1, CXADR, GALNT1, TSPAN6, CLEC5A, ME2, TCEAL2, DMAC2L, LTA4H, SLC26A2, SERINC5, PDIA3, KLRB1, RARRES1,
GDI2, GOLT1B, PRKACB, CD3E, SRPRB, SELENOT, MMD, ORC4, MRPL39, CYB5R4, AQP4, GABRA5, CPVL, PTP4A1, LMOD1, PJA2, GIMAP4, STK38L, ADM, RAB33A, MRPL17, CCNC, TDP2, DPYSL3, GOLGA7,
LRRN3, MRPL33, SULT1B1, SOX10, PLN, SLC17A5, FNTA, PMP2, GNA13, TMEM9B, DAD1, DCT, CYTL1, POT1, GUCY2C, CD74, HOPX, RAP1A, SLC35E3, SORT1, SYK, BIRC3, CD27, PRKCQ, OXSM,
TRMT2B, LINC00623, HACD1, METTL18, CLDND1, ZNHIT3, SPRR3, RCN2, PIK3C3, DCK, SVIL, VBP1, FAM162A, FHIT, CANX, CCR7, TMEM38B, NPR3, ATP6V1D, CSTA, REEP5, MRPL35, PIK3IP1, CKS2
